NALF2
Homo sapiens, Harmonizome dataset CM4AI KOLF21J CRISPRi Gene Perturbation Atlas

NALCN channel auxiliary factor 2 (NCBI Entrez Gene Database, 27112)

Set type: gene perturbation
Association: gene-gene perturbation associations by differential expression of gene A following perturbation of gene B
Measurement: gene expression by RNA-seq

Increased expression (240):
KCNE2, OR5H2, PTPRQ, PCDHB10, TCEA3, CHRD, CCR6, CXCR5, NR1I3, SCGN, SERPINA10, CD177, CACNG1, GMFG, LYVE1, TMPRSS15, ADTRP, IL5RA, SP6, LPAR5, GOLGA6A, C17orf113, CD28, DEFB131B, TAL2,
IFNL4, NPAP1, GPR151, HES7, TEX13D, RASSF10, RRAD, ZNF467, RAX, PGAM4, ISM2, MAGEB18, KASH5, GNLY, CD19, NFILZ, SPINK4, PRELP, CLEC20A, H3-7, MMP13, GMNC, LRRC63, TREML2, ATOH1,
PTGS2, MYO16, CLEC14A, ANKRD42-DT, NRROS, SLC23A3, LMO1, SLC22A13, CIMAP1B, C8orf90, FETUB, HSD3B2, CEP295NL, EIF2S3B, TNFSF15, SLC5A7, DNAAF1, C1QTNF1, ESR1, MGAT4D, GZMM, ZIC4, CLDN14, GOLGA6L4, AXDND1,
S100P, C7orf57, TMEM119, PROX2, IQCF3, DOK2, FCMR, FAM240A, KL, CNTN6, DLK1, AVPR1B, HPR, OR2A25, P2RY2, GPR4, SRL, SLC6A18, ENPP6, TSHB, SRMS, DNMT3L, BORCS8, RS1, WNT11,
C3AR1, TNFRSF11B, DRC5, TFPI, ARX, IRAG2, LIPJ, NR1H4, TMEM132E, PRND, PRSS55, PRSS51, TOPAZ1, HAVCR1, FZD1, ABCA10, CYP4F22, SLC7A4, CMPK2, ALDH3B2, DAND5, ROM1, GABRR2, IL17REL, CDHR4,
ANKRD60, CCL27, MAGEA2B, SLA2, A3GALT2, CEBPE, WFIKKN2, LRRC32, ADGRA1, OR9Q1, GBA3, TBPL2, CPO, GABRD, CEACAM16, HHIPL2, TMEM86A, LYL1, ESPNL, MEIS1, NRSN1, FAM81B, MGP, GOLGA8N, PRSS21,
GOLGA8M, BTBD16, GOLGA8R, GALNTL5, OR52N4, MPP4, OR5AN1, ZC2HC1B, GPR149, OR6B1, PTPN22, CLCNKB, SPEF1, HTR4, DBX1, IBSP, SLC38A8, RGS4, GRAPL, LY6G6D, GSC2, TMPPE, AHSG, ADAM20, C5orf58,
VKORC1, NID1, BAIAP3, ZMYND15, JMJD6, ZNF816, SPN, C10orf88, UBE2Z, METTL9, CIBAR1, FAM114A1, FILIP1L, CACNG8, LHFPL6, RNF217, VMA22, PCDHGA5, PSD4, ZNF37A, XKRX, STAR, BGN, KATNAL2, NUDT18,
CFAP53, PHTF2, CFAP90, HTR3E, ITIH2, TGM6, LRP1, TLCD4, POLR2J, BTN3A3, LARP7, GLOD4, ZSCAN10, UBE2D4, RAD51AP2, CPB2, C2CD4D, CDK4, RPS27L, CD55, ATP5MC3, DDB2, RPL32, HDGF, DHRS7B,
CDH20, UBL4A, CACFD1, IFI27L2, HMGA2, FAM20A, DCLK1, CCNYL1, TRAPPC2L, TMPRSS9, MKNK1, ZBTB49, MDC1, FABP5, UNC119

Decreased expression (106):
- NTNG2 (netrin G2)
- EBF4 (EBF transcription factor 4)
- KCNE3 (potassium voltage-gated channel subfamily E regulatory subunit 3)
- SPAAR (small regulatory polypeptide of amino acid response)
- CATSPERD (catsper channel auxiliary subunit delta)
- BOLL (boule RNA binding protein)
- HAPLN2 (hyaluronan and proteoglycan link protein 2)
- TRPC5OS (TRPC5 opposite strand)
- CNTN3 (contactin 3)
- ALAS2 (5'-aminolevulinate synthase 2)
- ARMCX6 (armadillo repeat containing X-linked 6)
- CFAP74 (cilia and flagella associated protein 74)
- AQP1 (aquaporin 1 (Colton blood group))
- RGPD5 (RANBP2 like and GRIP domain containing 5)
- RALY (RALY heterogeneous nuclear ribonucleoprotein)
- ACTG2 (actin gamma 2, smooth muscle)
- PAX3 (paired box 3)
- SNAI2 (snail family transcriptional repressor 2)
- BTBD19 (BTB domain containing 19)
- OPRK1 (opioid receptor kappa 1)
- NLRC3 (NLR family CARD domain containing 3)
- KRT222 (keratin 222)
- CFAP276 (cilia and flagella associated protein 276)
- SLC25A34 (solute carrier family 25 member 34)
- DKK2 (dickkopf Wnt signaling pathway inhibitor 2)
- HLA-DOB (major histocompatibility complex, class II, DO beta)
- SERTM2 (serine rich and transmembrane domain containing 2)
- SMIM31 (small integral membrane protein 31)
- GDPGP1 (GDP-D-glucose phosphorylase 1)
- FCER1G (Fc epsilon receptor Ig)
- PSPN (persephin)
- RRH (retinal pigment epithelium-derived rhodopsin homolog)
- CLEC4C (C-type lectin domain family 4 member C)
- KLF4 (KLF transcription factor 4)
- PTH1R (parathyroid hormone 1 receptor)
- EIF4E1B (eukaryotic translation initiation factor 4E family member 1B)
- MCUR1 (mitochondrial calcium uniporter regulator 1)
- COQ10B (coenzyme Q10B)
- SUPV3L1 (Suv3 like RNA helicase)
- KANK4 (KN motif and ankyrin repeat domains 4)
- CFAP20DC (CFAP20 domain containing)
- LRRTM4 (leucine rich repeat transmembrane neuronal 4)
- CNOT9 (CCR4-NOT transcription complex subunit 9)
- ANKRD50 (ankyrin repeat domain 50)
- ABCC5 (ATP binding cassette subfamily C member 5)
- LRCH4 (leucine rich repeats and calponin homology domain containing 4)
- PHACTR2 (phosphatase and actin regulator 2)
- MVD (mevalonate diphosphate decarboxylase)
- USP27X (ubiquitin specific peptidase 27 X-linked)
- MYO3B (myosin IIIB)
- IPO7 (importin 7)
- PCDH10 (protocadherin 10)
- EIF5B (eukaryotic translation initiation factor 5B)
- ZNF175 (zinc finger protein 175)
- DNMT3A (DNA methyltransferase 3 alpha)
- WDSUB1 (WD repeat, sterile alpha motif and U-box domain containing 1)
- MGAT3 (beta-1,4-mannosyl-glycoprotein 4-beta-N-acetylglucosaminyltransferase)
- PPP1R15A (protein phosphatase 1 regulatory subunit 15A)
- SLC19A1 (solute carrier family 19 member 1)
- ATP6V0A4 (ATPase H+ transporting V0 subunit a4)
- C5orf47 (chromosome 5 open reading frame 47)
- LMNTD2 (lamin tail domain containing 2)
- ZFP1 (ZFP1 zinc finger protein)
- NINL (ninein like)
- RFPL2 (ret finger protein like 2)
- RP1L1 (RP1 like 1)
- WNT9A (Wnt family member 9A)
- CRYGS (crystallin gamma S)
- CYBA (cytochrome b-245 alpha chain)
- STAG2 (STAG2 cohesin complex component)
- PCGF2 (polycomb group ring finger 2)
- PEMT (phosphatidylethanolamine N-methyltransferase)
- NEMP1 (nuclear envelope integral membrane protein 1)
- ASAH1 (N-acylsphingosine amidohydrolase 1)
- PPP1R3E (protein phosphatase 1 regulatory subunit 3E)
- ACACA (acetyl-CoA carboxylase alpha)
- PCMTD1 (protein-L-isoaspartate (D-aspartate) O-methyltransferase domain containing 1)
- CDC50B (cell division cycle 50 P4-ATPase accessory subunit B)
- BOLA3 (bolA family member 3)
- ZNF555 (zinc finger protein 555)
- RASSF3 (Ras association domain family member 3)
- RYBP (RING1 and YY1 binding protein)
- PDE6G (phosphodiesterase 6G)
- ZNF853 (zinc finger protein 853)
- CLDN1 (claudin 1)
- THSD7A (thrombospondin type 1 domain containing 7A)
- KIFBP (kinesin family binding protein)
- ATF6B (activating transcription factor 6 beta)
- RAB11FIP1 (RAB11 family interacting protein 1)
- BOK (BCL2 family apoptosis regulator BOK)
- PRKN (parkin RBR E3 ubiquitin protein ligase)
- ETNK1 (ethanolamine kinase 1)
- RRN3 (RNA polymerase I transcription factor RRN3)
- ZBTB16 (zinc finger and BTB domain containing 16)
- CCDC28B (coiled-coil domain containing 28B)
- TRAPPC1 (trafficking protein particle complex subunit 1)
- MAPK14 (mitogen-activated protein kinase 14)
- NVL (nuclear VCP like)
- CILP2 (cartilage intermediate layer protein 2)
- LASP1 (LIM and SH3 protein 1)
- MIA3 (MIA SH3 domain ER export factor 3)
- SLC16A1 (solute carrier family 16 member 1)
- RPP40 (ribonuclease P/MRP subunit p40)
- RPRD1A (regulation of nuclear pre-mRNA domain containing 1A)
- SEC14L2 (SEC14 like lipid binding 2)
- MOB4 (MOB family member 4, phocein)
